Terbinafine-2000 mg/kg in CMC-Rat-Liver-1d
Rattus norvegicus, Enrichr library DrugMatrix

Set type: genes differentially expressed in rat or human cells and tissues after a compound
Resource: https://ntp.niehs.nih.gov/drugmatrix/

Up-regulated or higher (286):
Acaa1b, Acaa2, Acadl, Acadm, Acadvl, Acat1, Acox1, Acsl4, Acsm2, Acy1, Adh1c, Adh4, Adss2, Adtrp, Auh, Ahcy, Aifm1, Akr7a3, Alas1, Aldh3a2, Aox1, Apoa2, Apoc1, Apoo, Atg12,
Atp5mf, Atp5po, Atp6ap2, Baz1b, Bet1, Bkgd, Bola1, Bola3, Bri3, C1qbp, Ca5a, Calm2, Cavin3, Cbs, Ccdc12, Cdc50a, Cdh17, Cdo1, Ces1c, CES5, Chdh, Chmp5, Chpt1, Cidea, Cmbl,
Cnn3, Commd6, Comtd1, Coq3, Cox14, Cox18, Cox5a, Cox7a2l, Cpt1a, Cpt2, Cr1l, Crat, Creg1, Cyb5a, Cyp1a1, Cyp1a2, Cyp2c11, Cyp2e1, Cyp3a18, Cyp3a23-3a1, Cyp3a9, Cyp51, Cyp7a1, Decr1, Dnaja2,
Eci3, Eef2, Ehhadh, Enpep, Enpp2, Ephx1, Ephx2, Erlin1, Exosc4, Fabp1, Fahd1, Fahd2a, Fmc1, Fmo5, Foxa2, Ftcd, Fth1, G0s2, Gadd45a, Gc, Gclm, Glyatl2, Grhpr, Grpel1, Gsr,
Gsta2, Gstm1, Gsta3, Gstt3, Haao, Hacl1, Hadh, Hadhb, Hdip1, Hmgcr, Hmgcs1, Hmox1, Hp, Hsd17b2, Hsd17b6, HSD3B, Hsd3b7, Hspa8, Hspb8, Hspe1, Icam1, Immt, Impa1, Inmt, Irak1, Isca2,
Jade1, Kat2b, Kgd4, Larp7, Ldha, Lipc, Lrp1, Luc7l2, Maob, Map2k5, Marchf6, Mat1a, Mcrip2, Mdh2, Med21, Micos10, Mif, Mlycd, Mocs1, Mrpl16, Mrpl32, Mrps30, Msmo1, Mtarc2, Nae1,
Ndfip1, Ndufa3, Ndufa5, Ndufb10, Ndufb11, Ndufb7, Ndufs2, Nedd8, Nfe2l2, Nipsnap1, Nme1, Nqo1, Nr0b2, Nudt16, Nudt7, Ola1, Oplah, Orm1, Pacc1, Pcbp1, Pdcd6ip, Pex39, Pgk1, Pgrmc1, Pigr,
Pitrm1, Pnpla2, Pnpt1, Pold4, Polr2i, Pon1, Pop5, Ppa1, Ppcs, Ppp1cb, Ppp4r3a, Prdx1, Psma1, Psmb3, Psmb7, Psmc1, Psmc2, Psmd12, Psmd2, Psmd5, Psmd9, Psme1, Psme4, Ptpn21, Rab11a,
Rab5if, Ran, Rbbp7, Rbis, Rbm8a, Rdh16, Reep6, Retsat, RGD1561181, RGD1564906, RGD1565157, Rheb, Rpl10, Rpl23, Rpl39, Rps10, Rps17, Rps3a, Rps6, Rreb1, Sar1b, Sds, Sec23b, Selenbp1, Selenoh,
Sephs1, Sephs2, Serpina10, Sft2d1, Slc22a1, Slc25a20, Slc27a2, Slc39a4, Smpdl3a, Snrnp25, Snrnp27, Snrpel1, Sod1, Sorbs1, Spp2, Srsf5, Stat2, Stbd1, Stmp1, Sub1, Sult1e1, Sult2a1, Tbca, Tbce, Tfrc,
Tgoln2, Timm13, Timm23, Timm8a1, Tmed7, Tmed9, Tmem134, Tmem14c, Tmem205, Tmem223, Tmem256, Tmt1a, Tnfsf12, Tor1a, Tpt1, Trappc13, Trpm7, Tsku, Tubb4b, Txn1, Ubl3, Ugdh, Ugp2, UGT1A6, Ugt2b15,
Upb1, Urah, Usp33, Uxt, Vdac2, Vnn1, Vps29, Vrk3, Wbp2, Xylb

Down-regulated or lower (314):
A2m, Abat, Abcb11, Abcb6, Abcc6, Abhd17c, Abhd2, Abi1, Acad8, Acly, Acox2, Acss2, Adipor2, Adora3, Afg3l2, Agxt2, Aif1, Akr1a1, Akr1c14, Akr1d1, Alas2, Alb, Ang, Apcs, Apoa1,
Apoa5, Araf, Arhgef12, Arl6ip5, Asgr2, Asic3, Tat, Atp1b1, Atp5f1a, Atp5mc1, Atp5mc2, Atp5mc3, Avpr1a, Baat, Banf1, Bckdhb, Bmal1, Bmp1, Bsg, C13h1orf115, C18h18orf32, C1qa, C1qb, C1qc, C1s,
C3, C4bpa, C4bpb, C5l1, C9, Ca3, Carhsp1, Ccdc80, Ccl6, Ccs, Cd1d1, Cd302, Cd74, Cdc42, Cela1, Cfi, Chka, Churc1, Cideb, Cisd1, Clec4f, Clns1a, Clp1, Clpx, Cnot8,
Col4a1, Comt, Copb2, Cops6, Copz1, Cox7b, Cp, Cpb2, Cpn1, Crem, Csad, Csrp1, Cth, Cxcl1, Cxxc5, Cyp2a2, Cyp2c22, Cyp2c6, Dapk1, Dcxr, Depp1, Dgat2, Dhtkd1, Dio1, Dmgdh,
Dnajc15, Dnase1l3, Dpyd, Dus1l, Echs1, Eef1b2, Egfr, Ei24, Eif2s1, Eif4e, Eln, Enpp1, Etf1, F10, F5, Faap24, Fabp7, Fads1, Fads2, Fasn, Fbxw5, Fcna, Fgb, Fmo3, G3bp2,
G6pc1, Gabarap, Gadd45gip1, Gamt, Gbe1, Gck, Gckr, Gda, Gdi2, Gjb1, Gk, Gldc, Glod5, Glul, Gnmt, Grn, Guk1, Hibadh, Hmga2, Hmgn1, Hnrnpf, Hnrnpk, Hrg, Hspa5, Iah1,
Ibsp, Ier2, Inhbe, Insig2, Irf2bpl, Itih3, Itih4, Jun, Kcna2, Kdm5b, Khk, Klf9, Kynu, Lcat, Ldhd, Lgals3bp, Lhpp, Lias, Lman1, LOC100910973, LOC120101643, LOC685548, LOC690768, Lrp6, Ltap1,
Man1a1, Map4k3, Mbl1, Mgst1, Minpp1, Mpc1, Mrfap1, Mrpl15, Mrpl41, Mrps16, Mrps5, Mrps7, Msrb1, Nap1l4, Napa, Ndufb5, Ndufb8, Nfib, Nit2, Notch2, Nptxr, Nr1h4, Nrep, Nt5e, Nudt18,
Nudt4, Oaf, Otc, P4hb, Pabir1, Pah, Pbld1, Pck1, Pdia3, Pdia5, Pecr, Perp, Pfdn5, Pfkfb1, Pgap6, Pitpnb, Pkdcc, Pklr, Plac8, Plcg1, Plg, Plpp3, Pmpca, Pmvk, Pnrc1,
Polg2, Popdc2, Ppp1r3c, Prdx4, Prodh2, Prph, Pttg1ip, Pxmp2, Rab29, Rarres2, Rbp1, Rexo2, RGD1309362, RGD1563521, Rida, Rnase4, Rnf19a, Rnls, Rpl10a, Rpl12, Rpl6, Rps11, Rps15, Rps19, Rps20,
Rrbp1, RT1-Da, RT1-DMb, Sc5d, Sdhb, Sec11a, Sec11c, Selenop, Selenow, Serp1, Serpina3m, Serpina3n, Serpind1, Serping1, Serpini2, Sert1, Sigmar1, Slc25a25, Slc34a2, Slc40a1, Slc6a12, Smad5, Smim14, Snx5, Sparc,
Srd5a1, Ssx2ip, St3gal6, Stac3, Stap2, Stard10, Stat3, Sult1a1, Sumo3, Tacr1, Tagln2, Tars1, Tfam, Thap3, Tln2, Tmbim6, Tmem147, Tmem176a, Tprg1l, Tram1, Trap1, Tsc22d1, Tst, Ttc13, Txndc15,
Tyrobp, Uqcc2, Uqcrc2, Use1, Uso1, Vdac3, Vkorc1, Vmp1, Vtn, Wbp1l, Yipf1, Zc3h15-ps3, Zfand6, Zfp36l1
